Organism: Homo sapiens
Source: Harmonizome dataset CMAP Signatures of Differentially Expressed Genes for Small Molecules
Set type: small molecule perturbation
Association: gene-small molecule associations by differential expression of gene following small molecule perturbation
Measurement: gene expression by microarray

Increased expression (99):
- CTDSPL (CTD small phosphatase like)
- CLIP4 (CAP-Gly domain containing linker protein family member 4)
- MAPK11 (mitogen-activated protein kinase 11)
- RPS3A (ribosomal protein S3A)
- MDM2 (MDM2 proto-oncogene)
- GPER1 (G protein-coupled estrogen receptor 1)
- CLEC11A (C-type lectin domain containing 11A)
- PAPOLG (poly(A) polymerase gamma)
- KMT2A (lysine methyltransferase 2A)
- HTR4 (5-hydroxytryptamine receptor 4)
- GSTA4 (glutathione S-transferase alpha 4)
- CYP1A1 (cytochrome P450 family 1 subfamily A member 1)
- NSD3 (nuclear receptor binding SET domain protein 3)
- APC (APC regulator of Wnt signaling pathway)
- PPT2 (palmitoyl-protein thioesterase 2)
- F9 (coagulation factor IX)
- DOK4 (docking protein 4)
- NPM3 (nucleophosmin/nucleoplasmin 3)
- WDR62 (WD repeat domain 62)
- TRAPPC14 (trafficking protein particle complex subunit 14)
- SATB2 (SATB homeobox 2)
- GGT1 (gamma-glutamyltransferase 1)
- PIK3IP1 (phosphoinositide-3-kinase interacting protein 1)
- DRC9 (dynein regulatory complex subunit 9)
- SNAPC4 (small nuclear RNA activating complex polypeptide 4)
- SHANK2 (SH3 and multiple ankyrin repeat domains 2)
- PLAAT2 (phospholipase A and acyltransferase 2)
- KLHL25 (kelch like family member 25)
- COL1A1 (collagen type I alpha 1 chain)
- IQCC (IQ motif containing C)
- ORC5 (origin recognition complex subunit 5)
- RANBP1 (RAN binding protein 1)
- SPINK5 (serine peptidase inhibitor Kazal type 5)
- ZNF804A (zinc finger protein 804A)
- TNFAIP1 (TNF alpha induced protein 1)
- ITPK1 (inositol-tetrakisphosphate 1-kinase)
- PODXL2 (podocalyxin like 2)
- RPGR (retinitis pigmentosa GTPase regulator)
- ABCA2 (ATP binding cassette subfamily A member 2)
- DBF4B (DBF4B-CDC7 kinase regulatory subunit)
- ALOX12P2 (arachidonate 12-lipoxygenase pseudogene 2)
- MXD4 (MAX dimerization protein 4)
- HPX (hemopexin)
- SEMA3B (semaphorin 3B)
- HAP1 (huntingtin associated protein 1)
- PEX26 (peroxisomal biogenesis factor 26)
- NTRK2 (neurotrophic receptor tyrosine kinase 2)
- RARA (retinoic acid receptor alpha)
- SCARB2 (scavenger receptor class B member 2)
- PLXNB1 (plexin B1)
- SHARPIN (SHANK associated RH domain interactor)
- MAGI1 (membrane associated guanylate kinase, WW and PDZ domain containing 1)
- LAMP1 (lysosome associated membrane protein 1)
- CHKB (choline kinase beta)
- ZNF573 (zinc finger protein 573)
- SERPINI1 (serpin family I member 1)
- RREB1 (ras responsive element binding protein 1)
- ARNT (aryl hydrocarbon receptor nuclear translocator)
- CCDC9 (coiled-coil domain containing 9)
- MFSD11 (major facilitator superfamily domain containing 11)
- ZSWIM1 (zinc finger SWIM-type containing 1)
- SAFB (scaffold attachment factor B)
- FBXO42 (F-box protein 42)
- KDM4B (lysine demethylase 4B)
- WSCD1 (WSC domain sialate O sulfotransferase 1)
- SLC25A23 (solute carrier family 25 member 23)
- APP (amyloid beta precursor protein)
- KCNJ8 (potassium inwardly rectifying channel subfamily J member 8)
- MPP3 (MAGUK p55 scaffold protein 3)
- B4GALNT1 (beta-1,4-N-acetyl-galactosaminyltransferase 1)
- MAP4 (microtubule associated protein 4)
- C6orf47 (chromosome 6 open reading frame 47)
- DNAAF1 (dynein axonemal assembly factor 1)
- HIC2 (HIC ZBTB transcriptional repressor 2)
- MPP2 (MAGUK p55 scaffold protein 2)
- NYNRIN (NYN domain and retroviral integrase containing)
- SUGP1 (SURP and G-patch domain containing 1)
- MST1L (macrophage stimulating 1 like (pseudogene))
- ANP32A-IT1 (ANP32A intronic transcript 1)
- MUL1 (mitochondrial E3 ubiquitin protein ligase 1)
- OGA (O-GlcNAcase)
- SERHL2 (serine hydrolase like 2)
- SBF1 (SET binding factor 1)
- CEP164 (centrosomal protein 164)
- SLC6A8 (solute carrier family 6 member 8)
- SLC11A2 (solute carrier family 11 member 2)
- WHRN (whirlin)
- ABHD6 (abhydrolase domain containing 6, acylglycerol lipase)
- LMBR1L (limb development membrane protein 1 like)
- DCUN1D2 (defective in cullin neddylation 1 domain containing 2)
- ABHD14A (abhydrolase domain containing 14A)
- KAT8 (lysine acetyltransferase 8)
- GYG2 (glycogenin 2)
- KHSRP (KH-type splicing regulatory protein)
- CAMK2G (calcium/calmodulin dependent protein kinase II gamma)
- TULP3 (TUB like protein 3)
- MRTFA (myocardin related transcription factor A)
- ZNF8 (zinc finger protein 8)
- GMIP (GEM interacting protein)

Decreased expression (99):
- ACSL4 (acyl-CoA synthetase long chain family member 4)
- ADAM15 (ADAM metallopeptidase domain 15)
- ADAP2 (ArfGAP with dual PH domains 2)
- ADGRE5 (adhesion G protein-coupled receptor E5)
- AGPAT3 (1-acylglycerol-3-phosphate O-acyltransferase 3)
- ANKFY1 (ankyrin repeat and FYVE domain containing 1)
- ARRB1 (arrestin beta 1)
- BRIP1 (BRCA1 interacting DNA helicase 1)
- C14orf93 (chromosome 14 open reading frame 93)
- C19orf73 (chromosome 19 open reading frame 73)
- C1orf56 (chromosome 1 open reading frame 56)
- CACNA1H (calcium voltage-gated channel subunit alpha1 H)
- CARTPT (CART prepropeptide)
- CCDC6 (coiled-coil domain containing 6)
- CCDC68 (coiled-coil domain containing 68)
- CDC42EP1 (CDC42 effector protein 1)
- CLCF1 (cardiotrophin like cytokine factor 1)
- CORO1A (coronin 1A)
- CPA4 (carboxypeptidase A4)
- CTNNBIP1 (catenin beta interacting protein 1)
- CYP20A1 (cytochrome P450 family 20 subfamily A member 1)
- CYP4B1 (cytochrome P450 family 4 subfamily B member 1)
- DBNDD1 (dysbindin domain containing 1)
- DUSP4 (dual specificity phosphatase 4)
- EGFL7 (EGF like domain multiple 7)
- EGR3 (early growth response 3)
- EHMT1 (euchromatic histone lysine methyltransferase 1)
- EPHA2 (EPH receptor A2)
- FNTB (farnesyltransferase, CAAX box, subunit beta)
- GAR1 (GAR1 ribonucleoprotein)
- GDAP1 (ganglioside induced differentiation associated protein 1)
- GNA13 (G protein subunit alpha 13)
- GTF2I (general transcription factor IIi)
- IER5 (immediate early response 5)
- IFT56 (intraflagellar transport 56)
- ITGA2 (integrin subunit alpha 2)
- LIG4 (DNA ligase 4)
- LMAN1 (lectin, mannose binding 1)
- LOC202181
- MAPK12 (mitogen-activated protein kinase 12)
- MBTPS2 (membrane bound transcription factor peptidase, site 2)
- MED4 (mediator complex subunit 4)
- MEIS2 (Meis homeobox 2)
- MPDU1 (mannose-P-dolichol utilization defect 1)
- MRPL44 (mitochondrial ribosomal protein L44)
- MT1HL1 (metallothionein 1H like 1)
- MTERF4 (mitochondrial transcription termination factor 4)
- NDRG4 (NDRG family member 4)
- NDUFAF4 (NADH:ubiquinone oxidoreductase complex assembly factor 4)
- NFE2L3 (NFE2 like bZIP transcription factor 3)
- NR1D2 (nuclear receptor subfamily 1 group D member 2)
- OAS3 (2'-5'-oligoadenylate synthetase 3)
- OSMR (oncostatin M receptor)
- PCDHA9 (protocadherin alpha 9)
- PCOTH (prostate and testis expressed opposite C1QTNF9B and MIPEP)
- PFKFB3 (6-phosphofructo-2-kinase/fructose-2,6-biphosphatase 3)
- PLD2 (phospholipase D2)
- PLK2 (polo like kinase 2)
- POLL (DNA polymerase lambda)
- PRICKLE3 (prickle planar cell polarity protein 3)
- PRRG4 (proline rich and Gla domain 4)
- PSENEN (presenilin enhancer, gamma-secretase subunit)
- RAB23 (RAB23, member RAS oncogene family)
- RAB30 (RAB30, member RAS oncogene family)
- RAB3A (RAB3A, member RAS oncogene family)
- RASGRP1 (RAS guanyl releasing protein 1)
- RIBC2 (RIB43A domain with coiled-coils 2)
- RIPK1 (receptor interacting serine/threonine kinase 1)
- RNF122 (ring finger protein 122)
- ROM1 (retinal outer segment membrane protein 1)
- SCYL2 (SCY1 like pseudokinase 2)
- SEC14L2 (SEC14 like lipid binding 2)
- SGPP1 (sphingosine-1-phosphate phosphatase 1)
- SH3GLB2 (SH3 domain containing GRB2 like, endophilin B2)
- SIDT1 (SID1 transmembrane family member 1)
- SIX1 (SIX homeobox 1)
- SLC25A40 (solute carrier family 25 member 40)
- SOWAHC (sosondowah ankyrin repeat domain family member C)
- SPIN1 (spindlin 1)
- SPRY2 (sprouty RTK signaling antagonist 2)
- SPRYD7 (SPRY domain containing 7)
- SRD5A3 (steroid 5 alpha-reductase 3)
- SYTL2 (synaptotagmin like 2)
- TANC2 (tetratricopeptide repeat, ankyrin repeat and coiled-coil containing 2)
- TBCCD1 (TBCC domain containing 1)
- TCP10L3 (t-complex 10 like 3 (pseudogene))
- TMC7 (transmembrane channel like 7)
- TMEM38B (transmembrane protein 38B)
- TMOD3 (tropomodulin 3)
- TMPRSS6 (transmembrane serine protease 6)
- TNFRSF12A (TNF receptor superfamily member 12A)
- VEGFB (vascular endothelial growth factor B)
- YPEL1 (yippee like 1)
- ZNF250 (zinc finger protein 250)
- ZNF253 (zinc finger protein 253)
- ZNF324 (zinc finger protein 324)
- ZNF37BP (zinc finger protein 37B, pseudogene)
- ZNF552 (zinc finger protein 552)
- ZNF574 (zinc finger protein 574)

Gene set: 0316684-0000-7052
